Validate microarray data qpcr primers, PMC6358603 (Table1)
Homo sapiens, Enrichr library Table Mining of CRISPR Studies

Study: PMC6358603
Set type: hits from tables of published CRISPR screens

Genes (9):
- ADAMTS1 (ADAM metallopeptidase with thrombospondin type 1 motif 1)
- CARTPT (CART prepropeptide)
- IRS2 (insulin receptor substrate 2)
- PTGS2 (prostaglandin-endoperoxide synthase 2)
- DUSP4 (dual specificity phosphatase 4)
- VGF (VGF nerve growth factor inducible)
- DBP (D-box binding PAR bZIP transcription factor)
- PER1 (period circadian regulator 1)
- PER2 (period circadian regulator 2)
